Organism: Homo sapiens
Source: Enrichr library RNAseq Automatic GEO Signatures Human
Set type: genes differentially expressed between conditions of a GEO RNA-seq study

Up-regulated or higher (250):
RWDD4, RHBDL2, GPAM, CTHRC1, NUAK1, BCL2L13, B3GLCT, ABHD17C, MRPL33, UBE2Q1, USP22, ANKRD40, SH3D19, SELENOM, NDUFAF3, ZNF582, UBE2K, ZACN, POM121, NOLC1, FLT1, ITGAV, EPC2, GARNL3, BGN,
TMEM214, POC5, EOLA1, C1R, POLG, LFNG, OXSM, IER3IP1, GRK6, VASH1, LARP1B, PHYH, SETD3, ZDHHC24, MRPL13, ADAMTS1, RPL38, ARPC4, FBXO32, LANCL2, ARFIP1, CHST11, C11orf58, LEPROTL1, ATL1,
VPS4B, GNG11, STIP1, P4HA2, RALB, REPS1, GLCCI1, FARS2, ARF1, PCDH10, ARFGAP3, WWTR1, DLEC1, POGK, AFG2B, ANKRD6, ANGPTL2, HSPA5, TRIQK, DPYSL2, NDEL1, ABCE1, SFMBT1, FAM171B, YY1,
ZNF22, CDH11, TNS3, DPCD, ITPRIPL2, CLK1, SDF2L1, SDF2, DAPK1, RPAP3, ST7, GPR137B, GABPA, FAH, PAM16, TCF3, SELENOF, ARL5B, PSME1, PDK2, CNOT4, SPTBN2, ARHGEF3, TRAPPC4, CMTR1,
TXLNA, SPCS3, SNU13, GPN3, ELF2, FRMD4B, PSKH1, H2AC6, ZBED1, SLC25A32, TBC1D16, TK2, TPRKB, HRH1, C8orf34, PHB1, NLN, C18ORF21, CHST1, P4HA1, RNF11, DCAF12, RSL1D1, NIPA2, SEMA3G,
MAFK, SIRPA, DONSON, YRDC, BPNT2, ATXN7, NFATC2, SHROOM2, FABP4, NUDT9, LRIF1, NME3, HK2, SLC16A3, CRMP1, CLK4, OPN3, HMGCL, FAT4, MSANTD4, BNIP3, CDC37, CADM3, PFDN4, DHX9,
METTL18, ERG, ZNF710, FAM120A, TAF15, SPRY1, RP11-561B11.2, TSR2, ZNF79, SLC7A2, GJA5, RAPGEF1, IL13RA1, PCDH12, H4C3, TYK2, BNC1, RTF2, TRIM37, CYBRD1, PDLIM4, MTRR, ATP6V1C2, ZC3H12A, SMIM30,
ITPRIP, PRRT2, HOXA10, H4C14, ETS1, TMEM179B, ZMPSTE24, TENT5A, HOXD8, RP11-507K12.1, FOXN2, MMP14, H3-3B, GNL3, DIMT1, TNFRSF10D, CCDC127, PRPF4, HHIP, HDLBP, TMEM11, GNAQ, SLC25A38, PPWD1, TVP23C-CDRT4,
IFNGR2, PITPNC1, ADI1, GCH1, RPN2, TMEM158, MICALL1, PLEKHM2, CTSZ, TMEM35B, AC090094.1, DCTN1, MGAT4A, PHF2, RCC2, LDLRAD3, HSPH1, CTNNBIP1, DIRAS3, SDF4, LYSMD3, JCAD, SERTAD1, SLC29A1, CTBS,
GRB14, MMP2, TMEM123, ZNF510, ZNF473, MIF4GD, ADCY9, ANLN, PTPN21, URI1, TMX1, ALDH3A2, FTSJ1, IGFBP7, ADO, CASP3, CARNMT1, HNRNPC, BAD, PRKAR1A, SLC29A3, CCDC22, LINC02693, OSCP1, PSENEN

Down-regulated or lower (250):
NF1, PXYLP1, ZNF90P1, EBLN2, ATP6V0D2, CCDC8, POTEH, UBE2Q2P1, RP11-460N11.2, AVIL, VWA8, TCF23, DHRS3, ATAD5, ZNF835, THRB, LY75, BCAS4, AC002429.5, AQP7, TMEM144, NPAS2, WDR27, GALR1, ZNF736,
NDC80, TYW1B, PSG2, C16orf89, HMBS, LRRK1, ELN, SLC25A16, RBM25, C6orf163, ARL17B, PDE6A, CFAP92, ASB4, NDRG2, STARD9, PROX2, AVL9, GRAMD1A, COMP, ARHGEF4, ITK, GDPGP1, RSKR, ENDOV,
CENPK, PSMD10P2, PILRB, IL12B, TRPM6, NPIPB5, POLR2J3, ADGRE2, FAM107A, C5AR2, AP003068.18, KIAA2012, ITGA10, ANKRD36C, PTPN3, CHST5, TAMM41, ATF6B, CPM, IGHVII-30-43, RP11-631M6.2, TRIM73, TMEM33, RNF223, RPL24P8,
CECR2, MIR9-1HG, RP11-124L9.2, ANKDD1A, ZNF555, EPS15L1, MC5R, AKR1A1, UVSSA, ARL16, ERN2, OBSL1, RP11-382D8.5, PAAF1, PRKN, MARCHF2, HTRA4, CCDC9B, MCOLN3, SERAC1, RP11-153I24.5, KLC3, SMG1P7, PCDHGB8P, AP1M1,
ANKRD36, WSB1, C6orf132, MDS2, KAT8, FAM228B, ADAMTS16, ERV3-1, TTLL3, AC016549.1, ATAD3C, SLC25A37, KCNC4, POLE, PCDHB1, RP11-231P20.2, NPHP3, PHACTR1, MED18, SLIT3, ZNF326, CDKAL1, ACAD11, TRIM72, BTBD19,
TRAF3IP3, TMEM217, PALM, SPNS1, NPFFR1, SFXN2, MPV17L, KCTD1, CBFA2T2, ZCWPW2, PLEKHH2, EML2, ZNF844, ARL11, CRTC1, MKNK1, MS4A2, MAGI2, CDH6, HACD4, RAB37, CTD-2554C21.2, STMND1, THUMPD2, PRSS8,
SLX4IP, CCDC40, SLC25A45, SV2C, STK33, ATP1A2, DNAJB13, NDUFAF5, ANKS3, RP11-15J10.8, AC008686.1, ANKRD13C-DT, KCNJ16, SLC2A4, ZFP82, CD22, GIN1, NT5DC3, TMSB15B, CDIN1, RAB3IP, RAB11FIP4, ZBTB37, RP11-286N22.8, PTPRVP,
CNTNAP3B, RP11-77H9.1, ZNF554, FADS3, SLC27A1, TMC2, BEAN1, ZNF100, AGAP12P, RPGR, RTEL1-TNFRSF6B, PCDHGA8, CCDC141, FAM197Y8, TAF8, CACNA1A, LDHAL6A, RUMY1, RP11-726G1.1, NFATC2IP, KCNK6, PNKP, AASS, ONECUT3, ZSCAN4,
EZH2, LASP1NB, BCORP1, NIBAN3, C15orf40, LPIN3, PHLPP2, LRRC61, SPN, POC1B, MDM4, POU5F1, DDX50P1, P2RX6, CELF5, FAR2P1, HOXB13, GK5, GLRX, MIGA2, UNC80, ACAP1, ARHGAP11B, SLC25A21, ICAM4,
SLC25A48, INTS6, WDSUB1, CABP4, NOS1, TNC, CEP126, APBA2, SLC67A1, SLC16A4, ANKRD29, BLACE, ADAMTSL3, ELAVL2, DZIP1L, SLC52A1, C3orf62, INTU, KCTD21, GP2, SCGB3A2, CLDN4, AC159540.14, ATXN3, RP2

Gene set: Autocrine Nrg1 Erbb4 Remodeling GSE150619 1
Study: GSE150619
